# Truncatula nodule characterized functionally development, PMC4977297 (Table1)

Organism: Homo sapiens
Source: Enrichr library Table Mining of CRISPR Studies
Set type: hits from tables of published CRISPR screens

Genes (9):
ERN1, ERN2, FLOT2, LSS, MSRB2, MT-ND1, NIN, NSP2, SH2D3A

Study: PMC4977297
